Organism: Rattus norvegicus
Source: Enrichr library DrugMatrix
Set type: genes differentially expressed in rat or human cells and tissues after a compound
Resource: https://ntp.niehs.nih.gov/drugmatrix/

Up-regulated or higher (300):
Abca8a, Abhd14b, Acaa1b, Acaa2, Acadl, Acadm, Acox1, Acp3, Acsl4, Acta2, Acy1, Adh1c, Adhfe1, Adi1, Adra2b, Auh, Agt, Ahcy, Ak3, Akap4, Akr1a1, Akr1d1, Aldh3a2, Ang, Aox1,
Apoa1, Arf5, Arg1, As3mt, Asgr2, Asic3, Aspg, Tat, Atp1b1, Atp5f1c, Atp5mc1, Atp5mf, Azgp1, Baat, Bach1, Bkgd, Bola1, Bsg, C17h6orf62-ps1, C1qa, C3, C4bpa, Canx, Cbs, Ccdc47,
Cd302, Cdo1, Ces1e, Cfi, Chpt1, Cideb, Clta, Clu, Cmbl, Cox18, Cox7b, Cp, Cpn1, Ctbs, Ctsh, Ctss, Cyb5a, Cyp1a2, Cyp2c6, Cyp2e1, Cyp2j3, Cyp3a18, Cyp3a23-3a1, Cyp4f6, Dcxr,
Ddx1, Dhrs1, Dio1, Dnajc3, Uox, Dpyd, Ebpl, Echs1, Eef1b2, Eef1g, Ehhadh, Eif4a1, Eif4g2, Eif5, Emc6, Esd, Etfb, Ewsr1, Fam120a, Fgb, Fh, Fmo3, Ftcd, Fth1, G0s2,
Gabarap, Gadd45a, Gc, Gclc, Gda, Gdi2, Gfm1, Gls2, Gpat4, Gsr, Gsta2, Gstm1, Gsta3, Hacl1, Hadhb, Hebp1, Hfe, Hhex, Hibadh, Hmgcr, Hp, Hprt1, Hsd17b12, Hspa5, Hspa8, Hspb8,
Hspe1, Htra1, Hypk, Iah1, Id3, Immt, Inmt, Inpp5d, Insig2, Itih4, Kdelr1, Khk, Klc4, Pnp, Klkb1, Kmo, Lamp1, Lamtor1, Lamtor2, Lcat, Lipc, Lrpprc, Macrod1, Mag, Map2k5,
Mat1a, Mbd3, Mcee, Mcrip2, Mfsd2a, Mgst1, Mif, Mrpl18, Mrpl27, Mrps35, Msmo1, Mst1, Mtor, Ndfip1, Ndufa5, Ndufb5, Ndufs2, Nherf1, Nipsnap1, Nlgn2, Nlrp6, Nr1h3, Nrbp2, Nudt4, Odc1,
Optn, Orm1, Os9, Otc, P4ha2, P4hb, Pabir1, Pah, Pck1, Pcp4l1, Pdia4, Pecr, Pfkfb1, Pgk1, Pgrmc1, Phlda3, Pigr, Pigu, Plau, Plg, Pon1, Popdc2, Ppa1, Ppcs, Ppif,
Ppp1r3c, Ppp4r3a, Prdx1, Prdx2, Prkd3, Proc, Prodh1, Prodh2, Prph, Psma2, Psmb4, Psmc4, Psmd6, Ptgr1, Pth2r, Pts, Pttg1ip, Pxmp2, Rab17, Rab29, Rack1, Rdh10, Rdh16, Rida, Rpl18,
Rpl29, Rpl32, Rpl35a, Rpl39, Rpl6, Rps11, Rps17, Rps3a, Rps5, Rpsa, RT1-Da, Rufy3, S100b, Sar1b, Sdc2, Selenbp1, Selenow, Sephs2, Serp1, Serpina3c, Serpina3m, Serpina3n, Sert1, Slc22a1, Slc25a3,
Slc27a2, Slc2a2, Slc38a4, Slpi, Smad5, Smim26, Smpdl3a, Snrnp25, Sod2, Spcs3, Spp2, Stat2, Sult1a1, Sult2a1, Sumo3, Taldo1, Tfrc, Tm4sf4, Tmed2, Tmem14c, Tmem150a, Tmem205, Tmpo, Tmt1a, Tollip,
Tor1a, Tpsb2, Tpt1, Trappc6a, Tsc22d1, Tsc22d3, Tsku, Tspan31, Tst, Ubqln1, UGT1A6, Ugt2b15, Unc5a, Upb1, Uqcrh, Urah, Uso1, Usp2, Vdac3, Vmp1, Vps29, Wbp1l, Ybx1, Zfp354a

Down-regulated or lower (300):
Klf9, Psma5, Idi1, Apoa2, Cdh1, Mgat4b, Txn1, Tmem176a, Bcap31, Bud31, Cox7a2l, Cstb, Slc37a4, Sds, Lypla2, Tbca, Nme2, Smpd1, Nsdhl, Mrpl9, Cavin3, Pacc1, Mrpl43, Hmgn1, Apcs,
Abcc2, SULT1C1, Creg1, Tcea3, Egfr, Cpq, Pnpla2, Agxt2, Ddx50, Psmb7, Rarres2, Rab11a, Crot, Ephx1, Gbe1, Dhtkd1, Rraga, Ube2b, Psmb9, Asns, Ethe1, Sft2d1, Mrpl41, Cth, Ddc,
Shfl, Gnmt, Tmem256, Ndufs7, Usp18, Ncl-ps1, Ctla2a, C18h18orf32, Rps20, Serf2, Eln, Larp4b, Ei24, Npm1, Papolb, Hsd17b6, Gucy1b2, Stac3, Tnfrsf9, Hadh, Tspan12, Tbce, Me1, Abhd2, Alad,
Psme2, Comt, Rbp1, Slc22a18, Rpl23, Plbd1, Ctsf, Osgin1, Lias, Enpp2, Gstp1, Gmppa, Mrps25, Aadac, Mbl1, Furin, Pmvk, Tagln2, Slc10a1, Reln, Psmb10, Ube2e2, Apoc1, Fasn, Wbp2,
C2, Pmpca, Rpp14, Stt3b, Perp, Apoe, Ugp2, Socs2, Cops4, Tmed10, Cyp2c11, Gars1, Ndufb10, Gamt, Rab5if, Gjb1, Nr1h4, Cyp2c22, Mtarc2, Yipf5, Psma4, Swi5, Fdft1, Cyp2a2, F10,
Ugdh, Cyp2f4, Kcna2, Rpl10, Psmc2, Scarb1, Vtn, Mrps33, Eif2s1, RGD1565889, Slc3a2, Use1, Atp5mc3, Ubl3, Cdc50a, Rbis, Gckr, Sec23b, Hao2, Mrps7, Slc38a3, Glul, Park7, Rnase4, Sult1e1,
Slc39a4, Cldn3, Prdx4, Kat2b, Lrp1, LOC120101643, Fabp1, Cdc42, Dram2, Pccb, Sub1, Papss2, Cxxc5, Serpina10, Rnls, Cxcl12, Nudt21, Urod, Nme3, Fkbp11, Zeb1, Sf3b2, Tcp1, Dnpep, Scoc,
C9, Nit2, Diaph1, Dnase1l3, Rnf10, Mrpl10, Slc22a7, Fahd2a, Zfand6, Rbks, Rcbtb2, Lhpp, Cops6, Pcbp1, Mpc1, Ndufb11, Rnf130, Hmga2, Pfdn5, Eif2s2, Nrep, Luc7l2, Tmed9, Nfe2l2, Tmem147,
Ube2l6, Calm2, Pfdn1, Ccl6, Reep6, Psma6, Cisd1, HSD3B, Selenof, Naxd, H1f0, Maob, Stradb, Akr7a3, Sparc, Fabp7, RGD1561181, Msrb1, Akt2, Paxx, Crem, Cul3, Smap2, Mtx2, Kynu,
Ankrd46, Plpp3, Uxt, Mrpl16, Ap2m1, Acat1, Psme1, Tmcc2, Csad, Marchf6, Hnrnpm, Cela1, Atp5f1a, Tceal8, Yipf1, Slco2b1, Emc10, Snx5, Pdia3, Srrm2, Aif1, Mrps14, Clpx, Jade1, Macroh2a1,
Timm23, Amacr, Hrg, Srd5a1, Herpud1, Fam98a, G6pc1, Fads2, Ldhal1, S100a16, Cib2, Atp5mc2, Rps19, Pemt, Cdip1, Flna, Tmem50a, Gk, Bri3, Txnip, Cpt1a, Oas1k, C13h1orf115, Depp1, Acox2,
Adtrp, RGD1565157, Hsd3b7, Emc3, Ammecr1l, Abcb11, Tsen34, Ltap1, Gdf15, Ppp2r1b, Fndc3a, Srsf5, Tubb4b, Fads1, Dpys, Ndufb8, Mrps23, Secisbp2l, Tram1, Col4a1, Hsd17b2, Phb2, Retsat, Ca3, Uqcrc2

Gene set: NN-Dimethylformamide-140 mg/kg in Saline-Rat-Liver-0.25d
